Organism: Homo sapiens
Source: Enrichr library Drug Perturbations from GEO
Set type: genes differentially expressed after treatment with a drug or compound
Resource: http://www.ncbi.nlm.nih.gov/geo/

Up-regulated or higher (413):
AASS, ABCD2, ABRAXAS1, ACVR1B, ADORA2B, AFDN-DT, AFF3, AFF4, AHCTF1, AKAP5, AKIRIN1, ALPL, AMMECR1, AMZ2P1, ANKRD34C, ANKRD36, ANKRD37, ANXA6, AP5B1, API5, AQP1, ARG2, ARL5B, ASAH2B, ASB4,
ATF3, ATXN7L3B, BAGE4, BBS4, BCO2, BDNF, BDNF-AS, BMAL1, BTG2, C11orf96, C21orf91, CA2, CARNMT1, CARNMT1-AS1, CASP2, CCDC125, CCN1, CCN2, CD46, CDK17, CDKAL1, CEBPZOS, CECR7, CEP170P1, CERS6,
CHMP4B, CHP1, CIMIP2B, CLIC4, CLSTN3, CNST, COG3, COPA, COX7B2, CPEB2, CPEB4, CRKL, CSRNP1, CTCFL, CTH, CTHRC1, CXADR, DDX3X, DDX53, DHX9, DKFZP586B0319, DNAJC12, DUSP1, DUSP16, DUSP3,
EFNB2, EID3, ELAVL2, ELF1, ELFN1, EMX2, EPB41, EPRS1, ETV1, EXOSC2, F2RL1, F3, FAHD2CP, FAM171A2, FERMT2, FGF9, FGFRL1, FIP1L1, FKBP10, FLJ13773, FLJ46875, FNDC3A, FNTB, FOLR3, FOS,
FOSB, FOSL2, FOXC1, FOXF1, FOXJ3, FOXO3B, FTX, FUS, FZD10, GABRA3, GADD45A, GATC, GCNA, GEM, GGACT, GJB2, GK, GLRX, GM2A, GNA13, GNG12, GNL3L, GNL3LP1, GPAT3, GPR63,
GTF2I, GTF2IRD2B, H1-3, H1-4, H2BC17, H2BC4, H3C1, H4C15, H4C3, H4C8, HEATR3, HECTD1, HINT3, HIRA, HMGB3P1, HMGCS1, HNRNPH1, HS6ST3, HSF2, HSPD1, HSPH1, HTATSF1, HYCC2, IBA57, ID1,
IGFBP3, IL13RA1, IL6ST, IL7R, INHBA, INPP5A, INTU, ITPRID2, JAM3, JUN, JUNB, KHDC3L, KIF21A, KIFC1, KITLG, KLF1, KLF11, KLF4, KLF6, KMT2C, KRT23, LARP4, LDAF1, LIAS, LIMA1,
LINC00310, LINC00473, LINC00623, LINC00632, LINC00923, LINC00963, LINC01361, LINC01500, LINC01521, LIPE, LMNB1, LOC100093631, LOC100129917, LOC100131860, LOC100132077, LOC100134822, LOC100190986, LOC100287039, LOC100288985, LOC100505728, LOC100505878, LOC100506295, LOC100506325, LOC100506395, LOC100507226,
LOC100507507, LOC100510692, LOC101927018, LOC283922, LOC286437, LOC400692, LOC401317, LOC440434, LOC440982, LOC441454, LOC642131, LOC728024, LOC729162, LOC729680, LOC729887, LONRF2, LRRC37A, LRRC37A4P, LY6H, MAFF, MAML2, MAP4K5, MAPK14, MAPK8IP1, MAX,
MBNL2, MCL1, MCM4, MED18, MEFV, MEG8, METRNL, METTL16, MFAP3, MIA2, MIR22HG, MIR503, MIR924HG, MITF, MOSPD1, MRTO4, MT-CO1, MTPN, MTSS1, MXD1, MYL12A, MYOT, NAB2, NFE2L2, NFIL3,
NFKBIZ, NKAPP1, NOL9, NPY6RP, NR4A1, NR4A2, NR4A3, NUP133, NUP188, NUP43, NUS1P3, ORMDL3, OTUD4, PAQR9, PCDHGB5, PCK1, PDE4B, PDE4D, PDK4, PDP1, PDP2, PDXDC2P, PFDN6, PGM2L1, PHTF2,
PIK3CB, PIP5K1A, PLD6, PLEKHA2, PLK2, PLK4, PMAIP1, POC1B, POFUT4, POLR1E, POLR2J3, PP12708, PPFIBP1, PRKCH, PROK1, PRPF6, PRPS1, PRRT2, PTBP3, PTP4A1, PTPN11, PTPN12, PTPN14, PWAR5, PWWP3B,
R3HCC1L, RAB5C, RAD51D, RASSF8, RBAK, RBBP9, RBM14, RGMB, RGPD2, RGPD4-DT, RGPD5, RGS2, RHOB, RHOU, RND3, RNF19A, RNF19B, RNF6, RNFT1, RORB, RPAP3, RRN3, SAMD5, SCAI, SDE2,
SEL1L, SHISA6, SIK1, SINHCAF, SLC1A1, SLC2A14, SLC2A3, SLC35D3, SLC71A3P, SLC7A5P1, SLC7A5P2, SLX4IP, SMG1P3, SNHG12, SNORA21, SOCS1, SOCS4, SPAG9, SPRY2, SRPRA, SSR3, STC1, STEEP1, STK26, STK31,
STRAP, SUPT16H, SYDE2, SZRD1, TAB3, TAC1, TASP1, TENT5A, TENT5C, TFPI2, TGFBR1, TGFBR2, TIMP3, TIPARP, TLE4, TMBIM1, TMEM100, TNFRSF12A, TNFRSF19, TOB1, TOP3A, TP53BP1, TPM4, TPP2, TRIB1,
TRIM23, TRMT2B, TSLP, TSPOAP1-AS1, TTBK2, ULBP3, VAT1L, VEGFC, VHL, VKORC1L1, VMA21, WDR4, WDR6, XRCC2, YOD1, ZBED6, ZBTB21, ZCCHC4, ZFP36L2, ZFY, ZNF195, ZNF229, ZNF331, ZNF37A, ZNF436,
ZNF530, ZNF549, ZNF562, ZNF597, ZNF641, ZNF655, ZNF713, ZNF740, ZNF770, ZNF780B, ZNF800, ZNF816, ZNF836

Down-regulated or lower (187):
A1BG, ACIN1, ACOT4, ADAMTSL5, ADGRB2, ADRA2A, ARHGEF3, ARTN, ATP6V1G3, BAHD1, BIRC7, BORA, BTBD18, C20orf173, CAMSAP3, CCDC88B, CCL1, CCR3, CDIPTOSP, CDK18, CELF2-AS1, CETN1, CFH, CLSTN1, CNDP1,
CNOT12, CPNE9, CSNK1G2-AS1, CSRP3, DAND5, DAO, DDIT4L, DENND4B, DLX3, DOCK3, DSPP, DUSP5, DUSP6, DUX4L8, DVL1, EDN2, EIF3C, EXTL2, FAM110A, FBLN2, FLJ16779, FOLR1, GAS2L3, GATA3, GPR146,
GRHL3, GRINA, HES1, HHIPL1, HJV, HYMAI, ID3, IGDCC4, INSL6, KANSL1, KCNE5, KCTD14, KIR2DS2, KRTAP7-1, LARP1, LCE2B, LDLRAD4-AS1, LILRA4, LIMS2, LINC00293, LINC00458, LINC00472, LINC00482, LINC00597, LINC00922,
LINC00958, LINC01425, LINC02870, LINC02873, LMNB2, LOC100129089, LOC100130331, LOC100130911, LOC100133039, LOC100287081, LOC100287529, LOC100288412, LOC100289086, LOC100505712, LOC100506075, LOC100506553, LOC100507486, LOC100507630, LOC101927526, LOC101928565, LOC101929384, LOC102659288, LOC284632, LOC285638, LOC340107,
LOC401068, LOC441052, LRGUK, LRRC10B, LRRC45, LRRN4CL, LRTM2, MAP1S, MED15, MED29, MEPE, MID1IP1, MIR100HG, MRLN, MS4A5, MT-CO3, MYH3, MYO18A, NCKAP1L, NDP, NHSL3, NIPAL4, NPPB, NRIP1, OLFML2B,
OR7A10, OVCH1-AS1, P3H3, PATE2, PDHA2, PDZD4, PLA2G1B, PLCD4, PP14571, PRR12, PRRC2A, PYROXD2, RAB11FIP5, RIMBP3C, RNF175, SALL1, SCAF1, SCART1, SCGB3A2, SELENON, SEMA3G, SLAMF6, SLC25A41, SLC4A3, SLC5A11,
SMARCD1, SOX8, SP6, SPEM1, SSBP3, SSU72L3, STRN4, SYP, TAC4, TBC1D10B, TMC4, TMEM132E, TMEM253, TMEM74, TMPRSS4, TRIM56, TRIML2, TRPM2-AS, TTC16, TUBB4A, TXNIP, USP35, WASF2, YEATS4, ZBTB2,
ZBTB46-AS1, ZNF22-AS1, ZNF275, ZNF282, ZNF385A, ZNF512B, ZNF513, ZNF560, ZNF658, ZNF687, ZNF766, ZNF792

Set: torcetrapib 159325 human GSE15918 sample 3035
Study: GSE15918
